STK33_knockdown_50_GSE15151
Homo sapiens, Enrichr library Kinase Perturbations from GEO

Study: GSE15151
Set type: genes differentially expressed after knockdown, knockout, mutation or overexpression of the named gene
Resource: http://www.ncbi.nlm.nih.gov/geo/

Up-regulated or higher (300):
AATF, ABHD10, ACVR1, ADAM17, AFTPH, AHCYL2, AKAP10, ALG6, ANKRA2, ANKRD11, ANKRD54, ANXA5, AP2A1, ARCN1, ARF4, ARFGEF1, ARHGDIA, ARID3A, ARK2N, ARL16, ARL6IP1, ARPC4, ARRB1, ASF1A, ATG14,
ATP6AP1, ATP6V0C, ATP6V0D1, ATP6V1B2, AURKAIP1, B4GALT4, BAG3, BRD2, BTG2, C18orf32, C8ORF60, CANT1, CBFB, CBL, CCDC90B, CD2BP2, CD81, CD99, CDC25C, CDC42, CDC42-IT1, CDK19, CDKN1B, CDKN3, CDYL,
CENPU, CEP192, CEP250, CEP295, CEP85, CERK, CMTM3, CNEP1R1, COPA, COQ7, COX7C, CPEB3, CPOX, CPPED1, CRLF3, CSF2RB, CTSB, CTSS, CUL4B, CYB5R4, CYSLTR2, DCBLD1, DCPH1, DNAJC7, DOCK7,
DOK1, DOK2, DRAM2, DUSP28, DYNLL1, DYRK2, EIF1, EIF1B-AS1, ELF4, EPB41L4A-AS1, EVI5, FAM114A1, FAM13B, FAM174C, FAM89B, FBXL3, FBXL5, FBXO38, FBXO7, FBXW11, FFAR3, FNDC3A, FRS2, FUNDC2, FZD6,
GABARAP, GABPA, GET1, GIMAP8, GIN1, GNAI2, GOLGA1, GOLGA2, GPBP1, GPR17, GSTO1, GTF2B, GTF2E2, GTF2F1, GUCD1, H3-3B, HDAC10, HGS, HNRNPUL1, HP1BP3, HUS1, IFNAR2, IGF2R, IL10RB, IL38,
IRF1, ITPRIP, JKAMP, KATNAL1, KBTBD2, KDM3B, KHDRBS1, LCOR, LINC00315, LINC00847, LINC01104, LOC100505728, LOC101929147, LRRC8A, LYPLA2P1, MALT1, MAP2K3, MAPRE1, MBD1, MBD5, METTL6, MFSD8, MGAT4B, MIGA1, MITD1,
MKI67, MKNK1, MKNK2, MNS1, MORF4L1, MOSPD1, MRPL18, MRPL46, MRPL48, MRPS6, MYH9, NAA20, NDUFB11, NFAT5, NFE2L1, NFKB2, NIPA1, NME6, NMI, NONO, NPEPPS, NPLOC4, NPTN, NR3C1, NSRP1,
NTAN1, NUBP1, NYX, OAZ2, OSTM1, PDHX, PHF23, PIM3, PISD, PKD1, PKN2, PLIN3, PPP1CA, PRKX, PSMB1, PSMC4, PSMD12, PSMD13, PSME3IP1, PTPN7, PTTG1IP, QSER1, R3HCC1, RAB14, RAB1A,
RAB1B, RAB5IF, RAMAC, RANBP10, RBM10, RBM5, RER1, RETREG2, RIPK1, RNGTT, ROCK2, RPL10, RPS6KC1, RRM2, RTCA, S100A13, SCYL3, SEC24C, SEC61G, SECISBP2, SECISBP2L, SELENOK, SELENOS, SELENOT, SERINC3,
SERTAD2, SETD1B, SETX, SGTA, SH3GLB1, SLA, SLC29A3, SLC9A6, SMAD4, SNORA68, SNUPN, SNX13, SNX18, SPAG9, SPATA12, SPDYE1, SPPL2A, SRP14, SSBP3, STAM2, STAU1, STK4, STX4, STYX, SYCE3,
TARDBP, TBC1D23, TBCC, TCAIM, TENT2, THAP1, THEMIS2, TLR4, TM2D2, TMED1, TMEM11, TMEM115, TMSB10, TOPORS, TPGS1, TRIR, TSC1, TTC28-AS1, UBE2Z, UBFD1, UBN1, UBR5, UFD1, UFM1, UNK,
USO1, USP40, USP8, VEZF1, VOPP1, VPS11, VPS54, VPS8, WBP2, WDR20, WDR83OS, WIPI2, XIAP, YRDC, ZER1, ZFP91, ZFYVE21, ZGPAT, ZNF117, ZNF217, ZNF24, ZNF654, ZNF765, ZSCAN2, ZSCAN20

Down-regulated or lower (300):
NDFIP1, PLD1, TEX44, PIP5K1B, SVIP, GLRX3, ATP5PB, ATP5IF1, PPIG, DHX37, RPL7A, FDXACB1, PTPN5, RPL36, ATP4B, AIFM1, RNASEH2B, CELF2, ASB4, GMDS, FMOD, ATP6V0A2, GTF2H2, CALR, SPTSSA,
COX5A, RPS25, FTCD, MARCHF4, RBMX, SVBP, EBP, NSMCE4A, YWHAB, NIPSNAP1, TSR1, DCUN1D4, MSANTD3, ZNF318, RPL18, KNOP1, TMEM69, LOC100505685, RAB42, CFAP20, FARSA, MIS18A, ATXN3, POLA1, VDAC3,
PREPL, ZMYM6, NOP56, TRMT112, ANAPC4, CAVIN1, HNRNPK, YEATS4, SLC25A5, THAP12, CCDC125, RPL3, OAZ1, WDR4, YTHDF3-DT, INPP1, SSR3, UPF1, SYNPO, NRARP, SPRN, MYCBP2, TTI2, TTC8, LINC01410,
HOXA10, PUM2, RAD51D, ABCC8, GPR26, MTHFD1, UCP3, ENTPD7, JAZF1, HLA-DQB2, CTNNAL1, PTH2, YY1, CIAO2A, INTS4, RPL10A, TXLNG, SACK1C-AS1, PPA2, PDHB, CITED2, HINT1, ACTR3B, C15orf40, SNX10,
PPP3CA, ZNF70, PRKCSH, TGS1, ZNF16, CEBPZ, LONP1, RPS14P3, ACSL5, SF3B5, HPS4, MIF, PIP4P2, SINHCAF, BBLN, WDR12, INHBC, PGRMC2, HAUS2, CD99L2, FAM86C1P, POLE2, SAAL1, ANAPC15, RIOX2,
SV2C, EPHA1, CNTFR, EIF4E3, CYSTM1, MKS1, PDK3, HACL2, LRSAM1, SRBD1, RP9, AAR2, PTMA, BMP8B, NUS1, FASTKD3, CLCN1, CCDC148-AS1, SPPL3, E2F4, CSTA, MAP7D3, TAGAP, MTFP1, DNAI2,
FBXL14, SAMD13, AMBRA1, B4GALT5, ALDH5A1, TIMM9, MMACHC, CNBP, MCM2, TIMCC, RLIG1, PFAS, OSBPL5, SLC25A15, DNASE1L3, GPR78, IMPDH2, PROM2, WDR82, REXO4, SFXN1, FRAT1, AK2, HTRA2, SERGEF,
NT5C3A, LINC00868, SASS6, BBS2, HOXD10, FAIM, ABCC10, ZDHHC3, DNAH1, CNPPD1, GNAZ, RANGRF, SLC9A3-OT1, TRIM13, HDHD5, SYCE1, CRYBG1, MECR, EEF1E1, DGLUCY, FRAT2, SCARB1, ERF, RPLP2, FHAD1,
RALGPS1, SUCLA2, PAX1, C1GALT1, GPALPP1, MCM10, EIF4G1, LCAT, THBS4, SPIN4, DUSP11, PRDX3, NAGA, VESTAR, MATR3, PTPN2, EML2, RWDD1, CGA, PTDSS1, SCAMP1, ROMO1, SFXN3, RPE, ZNF805,
PGD, SPN, ACTG1, CABLES1, SHISA2, ITPRIPL1, DGKD, CERT1, ACACB, CYP2F1, ZEB1-AS1, CHRNG, FAM117B, LOC100996349, PPFIA1, RPS8, SYNCRIP, SLC12A2-DT, RPL22L1, COX6B1, PSPH, ELOVL5, PEX7, MRPL15, SUFU,
GNAQ, WDR36, FAM78A, CCDC169, SEPTIN7P9, SFN, SRSF7, USP10, NAXE, WDHD1, RAP1GDS1, RETREG1, IMPACT, FNDC10, PELP1, RPL37A, PCBD2, ZNF34, AASDH, SSB, LIAS, NFS1, CCNB1IP1, LOC101927027, NOAZFP,
CCDC25, UBIAD1, CYFIP2, PECR, COQ2, FPGS, PRPF19, WDR75, LCMT1, POLD2, UQCR10, ZNF692, CYP2U1, CASC15, COPS3, INTS13, RAMP1, TYW1, DEF6, PEX3, ZNF813, ATP13A5, IPO4, NUP85, COX7A2
